Gene list: MRGPRX4 knockdown 96h HCC515
Species: Homo sapiens
Database: Enrichr library L1000 Kinase and GPCR Perturbations
Set type: genes differentially expressed after knockdown, knockout, mutation or overexpression of the named gene
Resource: https://clue.io/

Up-regulated or higher (300):
HNRNPA3P1, PDHA1, MROH9, OLAH, RPS27, GUCY2C, FGF21, SEMG1, PCDHB17P, PVT1, PCYT2, OPRM1, DHRS7, GDI2, WRNIP1, HLA-E, SLC27A3, CEP63, PIGO, NEK2, H2BC17, CDK12, PABPN1, PCDHGA11, HRAS,
ST8SIA3, TCHH, NOL6, KLF10, HIKESHI, NR2F2, P2RX3, MYO7B, HAUS6, ZNF157, RHEB, FAM182B, FABP3, MYH7B, SULT1E1, PDC, TIMM50, ROPN1B, NID2, CSTF2T, CLOCK, LOC399491, INSIG1, GSTM4, ADAM5,
MAGEB3, ZNF767P, KANSL2, GFUS, DRC9, TTC22, MOSPD3, MORC1, PPCS, INPPL1, ANKEF1, DNAH9, TMEM74B, FAM106A, ST13, SNRPD3, THAP12, PACRG, OR7A17, SOX30, DRAM1, OR2J2, ACSBG1, COX7A2L, LOC282997,
NDUFS3, GP5, ELAC1, KIAA0319L, TBX1, SPAG1, TEF, GTPBP10, DNAL4, OAZ3, TMEM212, DUT, SVEP1, PPM1H, ZIC4, NTNG1, KLHL21, ZNF500, PPIAL4A, SLC5A4, FJX1, CDC34, VPS33B, CYSLTR1, OTOR,
MAPKAPK2, DGKD, SLC25A13, UPF3A, TRAF1, BLZF1, TRPM1, RNF10, DLAT, TAB1, SIL1, FSHR, TH, PTDSS1, RBP3, ZNF343, TCP10L3, GJB3, ATP5F1C, ADAM22, ZFP36L1, PSME1, DRD4, FOXE1, SMYD2,
HS3ST3B1, REXO4, RNF5, LRP4, SNTG2, THTPA, GAN, POLRMT, UIMC1, ZNF493, MRPS18C, CTF1, PIAS3, F2RL3, NME3, PALB2, CFAP410, CACNA2D3, GIPR, CADPS, EXOC2, FBXL8, MTMR7, ZSCAN2, VLDLR,
GLRA3, PURG, CCDC28B, DNAI2, ZNF536, ACACA, CALCOCO2, ALOXE3, PKD2L2, UBE4A, BTF3P11, TMEM38B, TADA3, LINS1, GBX1, FAM50B, NRTN, LLPH, BET1, BCL2L2, HCRTR1, FMO6P, ACAD10, HSPB7, LOC100505960,
NSUN5P2, SLC16A10, ME1, KDM4D, SPEF1, SIGMAR1, SYCE1L, POLR2G, PSORS1C2, PRR4, NHERF2, CFAP74, ATP5MC2, DNAI4, RPL10, CEP112, CTNNA1, USH2A, BTBD7, NTRK3, OR2F2, PIK3C2B, POGLUT1, AKIRIN2-AS1, GRTP1,
WDTC1, GLP2R, SLC6A2, MKS1, FSD1, CBLB, LINC00597, C2orf68, STX17, LEPROT, NUDT13, CXCL5, RPL41, PLP1, PTTG2, LOC100131298, STEAP3, DOLK, METTL25B, TAF1D, GRHL2, FCGR1A, AXIN1, GPRASP1, RPL21,
IL3, FCGR1BP, N4BP2L2, CCDC7, TAAR5, ARL4D, EXTL2, IARS2, SMIM2, KRT35, BCO1, TNP2, WWP2, RXYLT1, MYO15A, FANCC, GNGT1, ITIH3, MELK, HMGCS1, RPS17, ZNF675, OVGP1, ASMT, EPPIN,
SETD6, BCL2L14, VOPP1, FBXW4P1, PLGRKT, SELENOF, IDI1, NEU2, HBQ1, CNTNAP3B, OR1F1, USP49, BOK, SNRNP25, ADGB, PPP1R10, ITK, ZP2, TMEM255A, SNX29, ZNF268, TAS2R9, PPP3R1, PLA2G2E, PYCR3,
DKFZP434C153, MAP7D1, FGF3, FAM90A1, LCMT2, LMO4, RABGAP1, ATP1B4, KRT5, MSANTD2, LSS, RPS15A, HIRIP3, PSMB7, MACROH2A2, CRYBA2, ARID4B, ANXA2P2, VPS9D1, PUM3, KIF24, DMP1, TMOD2, NPY2R, MAP3K6

Down-regulated or lower (300):
ABHD6, ABHD8, ACADS, ACBD4, ADAM12, ADAM20, ADAMTS13, ADGRL1, ADH6, ADIPOR2, AGPAT3, AGRN, AGXT, AMH, AMPD2, ANGPT4, ANXA9, AP3D1, APC, APEX2, APOC3, ARHGEF16, ART1, ASPN, ATP2A3,
ATP5PB, ATP6V1H, ATP7A, ATRNL1, BCAP29, BCAS2, BDKRB1, BFSP2, BICDL1, BIN2, BIRC5, BMP2, BPTF, C1orf21, C1QBP, CABIN1, CACNA1S, CAPRIN1, CARD10, CAV1, CAV3, CCDC69, CCDC87, CCNT1, CD68,
CD69, CDX1, CES2, CIDEA, CILK1, CLN6, CNNM4, COL3A1, COL4A1, COL5A1, COPA, COPS4, COX10, COX17, CP, CRH, CSF1R, CTSD, CUBN, CYP20A1, CYSLTR2, DAB2, DBP, DCLRE1B, DCTN5,
DESI1, DLC1, DMD, DMXL2, DNAJC17, DNAJC3, DNMT1, DNPEP, DPYD, DUOX2, DUX4L8, DVL2, E2F4, EEF1AKMT2, ELP3, EMCN, EML1, EPM2A, FAF2, FAM120C, FAM153A, FAM20B, FBXO38, FOXE3, FOXN2,
FRAS1, G6PC2, GALR3, GATA4, GATC, GGA3, GHRHR, GIT2, GNL3L, GPKOW, GPM6B, GPR173, GPR50, GPS2, GREB1L, GREM2, GRIN1, GRIN2C, H2BC15, HAMP, HMGXB3, HPCA, HS6ST1, HSPH1, HUWE1,
HYDIN, ICOSLG, IFNAR2, IGF2-AS, IGSF3, IL36R, IL36RN, IMPG2, IREB2, ITGA5, JMJD1C, JRKL, KANSL3, KCTD9, KIAA0930, KIAA1654, KLHL18, LOC100130741, LOC155060, LOC79015, LOXL3, LRP1, LRRFIP2, LYL1, MADCAM1,
MAFK, MAP3K19, MAPK8IP3, MICU1, MPP2, MPRIP, MRPS14, MTMR1, MTRF1, MYBPC1, MYH7, NAALAD2, NCKIPSD, NDUFA13, NEURL1, NFAT5, NFKBIB, NFX1, NFYC, NNMT, NR2F6, NT5E, NUP107, NUP214, NUS1P3,
OGFOD1, OSBPL3, OTUD7B, OXR1, PANK3, PAPPA2, PARM1, PAX6, PBX1, PBX2, PCDHB1, PCDHGA3, PDCD1, PDE8A, PDLIM7, PEX19, PFDN6, PFKFB1, PHEX, PHLPP1, PISD, PKD1, PLEKHM1, PLPP3, PP14571,
PPARG, PPP1R11, PPP1R13L, PPP1R3C, PRKG2, PRLH, PROZ, PRPF18, PSG3, PSMA7, PTGER1, PTPN9, RAB35, RAPGEF1, RASSF2, RCC1, RECK, RELA, RERE, RFX2, RHO, RIOK2, RPA4, RPL37, RPS6KA2,
RUNX1T1, RXRB, SBNO2, SCG2, SDHA, SEC14L5, SEMA4F, SEMA6C, SEMA7A, SEPTIN2, SF3B1, SGK2, SH2D3C, SHISAL1, SHMT2, SIKE1, SIRAL2, SLBP, SLC16A2, SLC17A5, SLC25A32, SLC35F6, SLC38A1, SLC4A7, SLC6A6,
SP140, SP140L, SP4, SPTB, SRF, STRN, STX18, STXBP6, TBX4, TDP2, TFDP2, TMED7, TMEM127, TMEM222, TMEM259, TMLHE, TNFRSF10B, TNFRSF11A, TOB2, TOP1, TOP3A, TOP3B, TP73, TREML2, TSN,
TSPAN3, TULP4, URB1, VASP, VSIG10, WARS1, XAF1, XIAP, ZBED5, ZBTB7A, ZBTB7B, ZC3H11A, ZC3H3, ZC4H2, ZCCHC10, ZDHHC17, ZEB1, ZER1, ZFHX4, ZFP36, ZIM2, ZNF197, ZNF224, ZNF556, ZNF839
